Organism: Homo sapiens
Source: Harmonizome dataset CMAP Signatures of Differentially Expressed Genes for Small Molecules
Set type: small molecule perturbation
Association: gene-small molecule associations by differential expression of gene following small molecule perturbation
Measurement: gene expression by microarray

Increased expression (99):
ACAN, ADAMTS8, AKR1C4, ARMCX4, ATP1A2, ATP1A3, ATP5MC2, BCAR3, BIN1, BRSK2, C8A, CAMK2A, CAMK2B, CAMP, CD3D, CDH1, CLDN9, CNNM1, COL10A1, CTNND1, CYP2C9, DNAI2, EPHB1, FGFR4, FLRT3,
FSTL1, GAD2, GHRH, GRB7, GUK1, H2AC16, H2AC4, HBB, HLA-DMA, HTR1F, IBTK, INTS15, ITGB6, KALRN, KCNC1, KCNH6, KCNJ5, KCNMB3, KCNN1, KCNQ1, KIF25, KIR2DL5A, KLF3, KRT14, LAD1,
LILRB2, LYPD3, MAF, MECOM, MMP14, MYL10, NFIB, NOD2, OR1G1, PARP12, PCDHGA1, PDK4, PKD2L2, PLD3, PLEKHS1, PPP1R26, PRKACG, PRX, RARG, RASSF8, RBP4, RBPMS, RGS10, RGS11, RIPOR1,
RRAS2, SDHD, SLC12A7, SLC17A7, SLCO1A2, SOX13, SPINK5, SPSB1, SSX3, SVIL, TADA3, TAGLN3, TCF7L2, TCHH, TGFB1, TLK1, TNFRSF4, TRO, TTLL5, TTLL7, UBTD1, UGT8, UMPS, WWTR1

Decreased expression (99):
BACE1, QDPR, GMEB1, FANCC, KMT5A, CCT6B, ITPRID2, MUM1, TRABD, CHML, RC3H2, FZD2, EXOC5, MBTD1, ANKHD1, SNX16, SIDT1, ADAMTS1, ZNF506, EEF2KMT, PUS7L, TOPORS, PTS, NTSR1, BMI1,
NRBF2, SLC2A6, LIN7A, MTERF4, PIAS3, SLC38A12, C8orf44, MAP3K20, POLM, CCDC88C, AP1G1, PCSK7, KAT2A, RIGI, METTL16, MOCS3, ETV4, ULK1, NAA16, CRYBB2P1, ZNF767P, NDC1, PRKAR2B, COPS7B, PLPPR3,
EMD, KCNK5, TAB1, HDHD3, SNX10, KPNA4, HAUS6, ZNF304, VPS54, ZNF787, MOCOS, NPL, F13A1, KIF23, CDK5, ZNF16, ZNF134, AXIN1, ERF, AGPAT3, SLC15A3, ATAD3A, PROSER1, SOHLH2, GMPPA,
DNAJC1, MAPK3, MAP3K2, HPSE, ZNF329, ADA2, B4GALT2, MGC12488, DEF8, GTF2I, SNIP1, UNKL, DARS2, USB1, AGPS, SOAT1, ARB2A, SHOC2, ZMAT5, AUH, CASD1, POLR1HASP, LMNB1, DEPDC5

Gene list: kinetin-2511
